Temozolomide
Homo sapiens, Enrichr library LINCS L1000 Chem Pert Consensus Sigs

Set type: genes differentially expressed after treatment with a drug or compound
Resource: https://maayanlab.cloud/sigcom-lincs/#/Download

Up-regulated or higher (245):
CD163, LRIG1, PLOD2, TUBB4B, COL4A6, CXCL14, KCNN4, FOXF1, CCND1, ESPL1, ODAM, POLG2, NCAPH, PLA2G2A, C3, DDX39A, GEM, F2R, EFNB2, LY6E, PLK1, GRAMD4, JPT2, MAGEA3, ARID1A,
SRM, PALMD, NOP2, AGR2, LIG1, ZNF318, PCLAF, CXCL9, SFRP1, CDCA3, TMSB15A, CD320, RPS4Y1, PRC1, SMAD7, PTBP1, PRKDC, MTA1, FOXM1, DEGS1, EPHB2, G3BP1, FGL2, MRPL12, PRKAR2B,
CADM1, MSX1, MGP, MAGEA6, PA2G4, NCAPD3, LIMCH1, TPX2, SLC5A6, HOXB2, CCDC86, PGC, LPAR6, HSPA8, NOC2L, NKX3-1, PTTG1, SDC2, SETBP1, CNOT3, CKAP4, MCM3, MCM5, TNFSF13, CAPN15,
RGS5, PTP4A3, TMEM164, PDE3B, ZWINT, EHMT2, FAM13A, DIO2, PAFAH1B1, SNTB2, PCNA, CENPF, ZMIZ1, PTCH1, HOPX, HOXB6, CTSC, MARCKSL1, TBC1D4, IRF8, SNRNP25, GOLGA8A, POP5, HSPB8, UBE2S,
TPI1, TOX3, SYNCRIP, RUFY3, SFN, CALR, SLC37A4, TGFB1, SUV39H1, ACTG2, CDCA4, SRSF1, IGFBP5, PUS7, BCHE, PMP22, NOP56, TRRAP, CDC25B, CASP10, TRIM28, TGM2, TUBB, FCGR2A, EIF4G1,
CDK1, UCP2, SUCLG2, DPYD, HNRNPR, LMO3, PPP1CC, TSPAN12, BAD, NISCH, TSEN2, LMNB2, KHDRBS3, HNRNPM, ADGRA3, ENC1, KIF20A, CTPS1, SLIT2, RASSF4, MRPS2, DKC1, KIF15, HMGB3, MSANTD2,
C1QA, AMD1, BOP1, OGFOD3, RABEP2, RRS1, DLGAP5, RBM14, NUSAP1, LAMA4, NELFCD, MAGEA12, STX1A, KIF18B, KANK1, FASN, CCNF, MAF, LRP4, RRM2, RAB20, ALDH1A1, NUP205, SFPQ, HSPA6,
INTS3, ELP1, MCM7, COL4A5, FZD5, LGR5, MPZL2, ISL1, MCM10, CD14, GNA11, EFHD2, POSTN, POLR3K, KIF4A, PITX1, MCM2, PKM, SLC19A1, TACC3, DDX17, DPP4, SYNM, A2M, PLN,
PAEP, GINS1, CCNB1, MCM6, ANKRD10, TIMM13, TNC, GPX3, CDC20, RANBP1, TROAP, ID2, GTSE1, GNAS, ADAMTS3, GEMIN4, MRTO4, MYH11, FEN1, LMNB1, UTP20, CCNA2, LGR4, LYZ, CDC45,
CDC42EP4, NRP1, BYSL, LAG3, KCNN2, MS4A6A, SRRT, CANT1, SRSF7, ANP32E, CLEC2B, AGAP1, USP7, PDZRN3, PGGHG, RIN2, TYMS, NETO2, DMD, MYLK

Down-regulated or lower (242):
PDK4, SNAP25, MSMO1, ATP2B1, IL7R, HECA, CYFIP2, QPCT, STN1, KRT23, SLC3A2, PTP4A1, SERPINA5, TNFRSF10B, HEBP1, TUFT1, HSPA13, SAT1, PENK, MAGED2, FEZ1, COMP, LAMP3, WIPI1, PSPH,
SLC2A10, GPR137B, STC2, FBXL12, CYP4B1, GSTP1, FEM1C, SLC35A3, ANXA1, DNAJB9, PAK1, JOSD1, HERPUD1, TUBB2B, SGCE, SERPINE2, CEMIP, FTH1, MME, ANPEP, HBB, IER5, STX7, PDE6D, ARNT2,
TNFAIP3, MAP7, CXCL12, MT1H, GNAI1, CYCS, DDIT3, OPTN, TNNT1, PCK2, ARHGAP29, GOT1, ITM2C, ECM1, TSPAN31, SERP1, TNFRSF11B, RND3, PMAIP1, TP53I3, ADIRF, CHAC1, AEBP1, SP100, UPP1,
CXCL2, DHRS2, GPM6B, LEPROT, MICAL2, CCNG2, ADD3, SLC38A1, TIPARP, PRKCH, BEX1, IFITM1, FMO1, TMBIM1, TSC22D1, HMOX1, CXCL5, COL11A1, PPCS, SHMT2, CDKN1A, AOX1, CPT1A, TPD52L1, ADPRM,
VAT1, CLU, CEBPG, PHLDA1, NMRK1, DEFB1, SNCA, CYP51A1, MT2A, ZNF586, ANK2, FAM107A, BIRC3, CDH1, TFAP2C, NTS, COPZ2, RAB9A, SLC38A2, CXCL8, LGALS3, TRAF5, BTG1, COX7A1, RAB29,
ATF3, GABARAPL2, ASNS, CHN1, INHBA, ZMAT3, LARP6, KLF6, SCUBE2, MT1E, MLF1, METRN, SLC1A4, IFI6, FGFR2, PELI1, IGFBP4, MT1G, SUPV3L1, PTGDS, DNAJC6, PTX3, DYNLRB1, LRRC15, THBS1,
PSAT1, BUD31, IL6, RAB11FIP1, XPNPEP1, NCOA3, BASP1, IFI27, INHBE, KRCC1, TRIB3, GYPC, IRF9, PELI2, UBE2B, DHRS7, CXCL1, ASS1, YPEL5, PID1, THBS2, AREG, LAPTM4A, MAP1LC3B, PTGS2,
ENPP4, GPX7, RELB, BAMBI, DOK5, POPDC3, POLR2K, MT1X, SH3YL1, CXCL3, CPA3, LMCD1, PIK3CA, CTH, RNF103, CRABP2, CYP1B1, GAS6, CCL20, MT1HL1, KRT19, COBL, DAZAP2, MMP19, HTATIP2,
ALDH5A1, TXNIP, IL1B, CSRP2, NEBL, COX7A2L, SYT1, PPM1H, NTRK2, RRAGC, HOXD1, CEP57, TRH, BTG3, DDIT4, IFRD1, SWAP70, ARG1, SLC1A1, RCAN1, SLC7A11, CD55, PAPSS2, RPS6KA2, TSC22D3,
IL1A, MFAP3L, TUBB2A, ALDOB, SDC1, MT1M, THY1, MYO1B, EZR, IL1R1, MT1F, ALCAM, RBP1, GADD45A, TGIF1, GRB7, SCGB2A1
